Organism: Homo sapiens
Source: Harmonizome dataset Tahoe Therapeutics Tahoe 100M Perturbation Atlas
Set type: drug perturbation
Association: gene-drug perturbation associations by differential expression of gene following drug perturbation
Measurement: gene expression by RNA-seq

Increased expression (100):
AKAP12, KPNA4, TXNRD1, ERRFI1, NFAT5, HSP90AB1, ITGA2, NIPBL, YBX3, ELL2, JMJD1C, HERC4, SLC2A3, FBXO11, EIF4G3, WSB1, HOMER1, CSNK1A1, MDGA2, HSP90AA1, ZSWIM6, TMEM41B, TPT1, STC1, OGA,
TM4SF1, NAP1L1, SET, ZFC3H1, STAT3, MAPK8, BIRC3, RPL37A, ADIPOR2, REL, GFPT1, SLC38A2, ERBIN, DCBLD2, DLGAP3, STK4, PREPL, IER3, RPS6, NFE2L2, SQSTM1, R3HDM2, NR4A3, XPOT, DNAJC5,
NR4A2, GBE1, KLF7, TUT7, PPME1, KLF6, RPS12, MYPN, EIF2S2, TPM2, CHIC2, CTTNBP2NL, PTP4A2, CTTN, FAM199X, YES1, KDM7A, RNF145, TARS1, GPHN, HSPH1, ARGLU1, CHD1, DST, CREM,
RPS3, CRIM1, EIF5B, USP9X, LUZP1, ROCK2, PTGES3, SNAP25, SPTBN1, TASOR2, TJP1, PITPNB, HIVEP2, CAPRIN2, BIRC2, GIGYF2, PA2G4, CPLANE1, NRG1, TTC3, ST13, RPS8, IFI6, HMOX1, MYO10

Decreased expression (100):
GAPDH, RAD51B, EGR1, THSD4, IMMP2L, ITPR2, ZBTB20, SHANK2, AFF3, ZCCHC7, ATXN1, PTMA, TANC2, TAPBP, TAS2R14, POLR2A, EXOC4, SMAD3, BBX, CSDE1, TMSB10, PYGL, POTEF, RYR3, PABPC1,
USP34, MTHFD1L, PTK2, HMGA2, SRRM2, PRH1, IGF1R, SBF2, RNF213, ERC1, KCNMA1, LDHA, HSP90B1, ADAR, SHC1, HSPA5, DENND1A, AGAP1, ERO1A, NCOA7, OSMR, PHLDA1, PCBP2, BIRC6, VIM,
EGFR, PDE10A, UBE2H, TRIO, ATP5F1B, BABAM2, PFN1, BCAS3, TBC1D5, BSG, KDM2A, NTSR1, FNDC3B, YBX1, STAT1, PTPRN2, PHLDB2, LOC112694756, ASAP1, GRAMD1B, RSRC1, RERE, PARD3, PRRC2B, TOP2A,
SRGAP1, P4HB, RPLP0, TPI1, TAOK1, ACTR2, EML4, NHS, CCND2, AGRN, EIF2AK2, FTH1, COPA, FMN1, ST3GAL3, CCNL1, MACF1, NBAS, TAX1BP1, ASH1L, GMDS, AEBP2, CAPZB, SND1, NABP1

Set: Vilanterol_NCI-H23
Vilanterol perturbation in NCI-H23 cell line (Tahoe Therapeutics)
